Organism: Homo sapiens
Source: Harmonizome dataset Sci-Plex Drug Perturbation Signatures
Set type: drug perturbation
Association: gene-drug perturbation associations by differential expression of gene following drug perturbation
Measurement: gene expression by RNA-seq

Increased expression (500):
GAPDH, SLC39A6, BCAS3, SCD, HSP90AA1, ANK3, SDK1, ESR1, GNAS, CTNND2, PABPC1, MKI67, TOP2A, PRR11, MSI2, SPTSSB, RPS8, CSDE1, PLXDC2, CTSD, PTPRK, MRPL13, NSMCE2, SCAF11, DTNA,
ATAD2B, FUT8, PSMD6, TBC1D5, XBP1, NUCKS1, MAN1A2, SLC6A14, TBL1X, SACK1B, ELAPOR1, RAD23B, PRLR, PARD6B, RPL19, ILF3, GNAQ, CHLSN, PDE8A, HDGF, PXDN, SGCG, CDV3, KAT6B, ITPRID2,
SULF2, YWHAB, KTN1, DSPP, PHIP, NSD1, FNBP1, RDX, MACROD2, RNASE1, AREG, PROC, ABCA12, RAB31, MPP2, CALM1, NHSL1, EIF3H, SLC12A2, HIPK2, NRCAM, DSCAM, DNAAF9, GREB1, ATXN1,
KMT2C, TUBB, SRPK2, GOLGB1, SET, ATP2B1, PHACTR4, TPR, PCNX1, GATAD2A, NOL10, CENPF, OAZ1, ZFHX3, TMSB10, TLK1, RPS15, RGS6, DNMT1, RBFOX2, SOS1, ALCAM, MTDH, SLC7A2, SPTBN1,
RPL7A, SHANK2, CTBP2, TMPRSS4, HSPH1, GNGT1, MARK3, NAA50, KIF14, PSMA7, SEPTIN9, ZNF280D, JMJD1C, RPL4, TENM3, EXOC4, RPS14, RAB3D, LARP4B, RPS29, LOC112694756, KANSL1, ARTN, DST, PTPN11,
KIF13A, GPATCH2, TFF1, CENPE, HSPA5, ACTR2, FRMD5, POTEF, CLOCK, XIAP, TRPS1, PPP2R5E, CERS6, RPS5, ERC2, SLC25A5, HERC4, TBL1XR1, GPRC5A, TXNRD1, NPM1, SCAF8, CEP350, ZNF804B, SUMO2,
HSPA8, MCM9, CCND1, SMG6, SPRED2, USP8, HIP1, EEIG2, TOB1, CLSTN2, OSGIN2, FGD4, MDM2, PRRC2C, KIAA0586, RHOBTB3, MAP7, THOC7, IGSF1, BPTF, MED13, CAMSAP2, NF1, SRPK1, SQLE,
EEF2, RAD51B, JAK1, SLC38A1, CGGBP1, DDX5, COL4A5, ATL3, OSBPL1A, DDX24, REV3L, CEP290, TBC1D9B, SLC7A5, PRC1, AKT1, THOC2, PTPRJ, ARHGAP11B, ENO1, ATRN, SEC31A, ZMYND8, RICTOR, ANKRD50,
SRSF4, HEATR5A, SLC30A5, RPL3, THRAP3, SFXN2, MAP3K3, GSN, PALLD, CLEC16A, ANP32A, SIPA1L3, SPCS3, FBXW4, LCOR, CFDP1, BRD4, ARHGAP5, VEZF1, PREX1, PTMA, AFG1L, ACBD6, CDC27, NUP88,
FAF1, MAVS, PIK3R1, PTBP1, CCDC186, RPS23, H4C8, VPS72, SASH1, PDCD7, ABHD12, TNPO3, NRIP1, TET2, EXOC2, ATXN7, RSL24D1, NKTR, TUBB4B, ALDH1A1, RNF216, NONO, TRAPPC9, IREB2, HNRNPA2B1,
TRAM1, SCLT1, USP34, TBX2, TSC22D2, METTL2A, GPC6, ZSWIM6, PLCB4, ANP32B, WAPL, PCMT1, PKM, KNL1, NFATC2IP, HNRNPL, ATXN7L1, MARVELD3, RNF169, UBE2I, NCAPG2, POGZ, SGMS1, RANBP17, RPL37A,
URI1, IQGAP1, CCDC137, CLTC, ATG10, TIAM2, PURA, MLPH, SND1, CBX5, MRS2, SLC25A24, RAB22A, SRRM2, PEX14, RNASE7, NCAM2, MRPS18B, SUSD6, FBXL5, KRIT1, CLTB, TTF1, MIPOL1, HP1BP3,
RPS6KA3, SAPCD2, TAF2, NUDT3, ARID5B, PLCH1, GNA11, AP3B1, PSMA4, RPS3A, NXNL2, ENOX2, TEAD1, COPG2, PCNT, SPECC1, SOX4, LIMS1, MYO5A, DENND4C, ARPC1B, COX6B1, AP1M2, UGT2B15, FCHSD2,
TFAM, TMCC1, PPIB, R3HDM1, NUSAP1, ABL2, RPL13A, NTN1, TPX2, VTI1A, SLC39A9, TBC1D22A, ADAMTS19, BRD2, LYPD6B, SNRPA, MED27, SNTB2, ARHGDIA, DSTYK, PRUNE2, TENT5A, REST, PHACTR2, MLEC,
ITGA2, DIAPH1, GRK6, R3HDM2, SH3D19, TMEM44, CENPB, RB1, SPNS1, RPL21, BCLAF1, MLLT3, TCERG1, AP4E1, SETD3, DCAF6, MPRIP, ARL15, PAIP2, UTP20, RORA, BMP2K, RAB11FIP1, MTPN, SSR1,
LRPAP1, MRPS34, PIKFYVE, UBE3A, CDK19, CDK8, MAN2A1, FANCC, REEP5, ZNHIT1, VPS37C, RABEP2, HRNR, ADARB1, ATP11B, METRN, SPPL2A, OTUD7B, GSPT1, RAB8A, FRS2, MAPK3, SYNE2, MAP2K5, SLC38A2,
DIAPH2, KIF4A, NFE2L2, OSBPL8, BMP7, CD24, WDR20, TDG, ACTR1A, RERG, SMAP1, PPM1E, ZNF704, LSR, DNAJC10, PCNX4, MIB1, BCAP31, MAP3K20, IARS1, H2AZ2, GULP1, ANKRD11, PPP2R2C, HSCB,
SIDT1, TLK2, HNRNPUL2, DHX29, IFNAR1, EIF5, CCDC47, PPCDC, C6orf62, FNDC3B, UBN2, IDE, LRBA, CAPNS1, VPS36, TUBA1B, GSTO2, EXOSC6, ARPP19, SDCCAG8, FAM171B, FHIP1A, MAX, SH3RF1, SLC38A9,
GTF2F2, NBAS, GOLGA8B, RPS4X, HID1, GPHN, SPC24, MTHFD1, BCLAF3, TMOD3, PPIC, BUB1, FGGY, TMEM168, ATP6V0A1, ENPP1, OBSL1, MEIS2, DOCK6, ROMO1, POLR1D, SSH1, SF3B1, SEMA3F, RBM26,
MT2A, PIAS1, TAF15, FBXL17, EFCAB14, RNFT2, CSNK1G3, POLR3B, ZNF451, COPA, C9orf85, AGR3, MCF2L, PNN, RPL6, TERF2IP, LAMC1, EP300, ROCK2, NOLC1, SPC25, NOL8, RBM14-RBM4, FAXDC2, SYT12

Decreased expression (500):
IFI6, WWOX, NCOA3, IGF1R, APPBP2, TPM4, INPP4B, PPM1D, PACS1, GFRA1, AGAP1, KRT8, FZR1, BRIP1, THSD4, LARGE1, AGR2, NFAT5, FANCA, VMP1, EVL, TMED10, USP32, HIF1A, RPRD2,
LLGL2, TBC1D9, KYNU, SYTL2, NPAS3, YWHAZ, SCUBE2, MRTFA, ELOF1, MYH9, RBM39, APBB2, HIVEP3, PUM1, SLC24A3, JUP, RPL37, RACK1, VCL, CCSER1, ZNF217, EIF4G1, ZNF638, CHCHD3, SVIL,
FXYD3, ACAP2, FLNA, RPL18, GLG1, SKA2, ATAD2, MECP2, RAB10, MALRD1, SPIDR, BMPR2, OSBPL10, GRHL2, PDXK, ZC3HAV1, NEMF, TLE1, ADNP, CENPP, FAM168B, B4GALT1, PBX1, SLC4A7, NPNT,
CLIC4, VAV3, ERBB3, AVL9, NCOA2, TRPM7, RPLP1, CELSR1, PBX3, CD81, DYNC1H1, TAPBP, RALY, RBM15, STAT1, MBTD1, RPS3, ASAP2, UGDH, LPP, FBXO42, BCL2, IRS1, CTSB, RAB21,
PITPNC1, GATAD2B, NUP160, RPN1, PPP6R3, CLSTN1, ATP9A, PCED1B, TUBD1, RABL6, MBD5, GPATCH8, SLC20A2, EPS15L1, LARP1, PA2G4, SEC16A, ARHGAP12, HECTD4, DIDO1, AKAP13, RABGAP1, TMEM65, RMND5B, CDK13,
MECOM, PLXNA4, BLTP2, DLG1, MREG, DOP1B, PTPRG, ABHD2, PDE7A, EPN2, TM9SF3, ANO10, PUM2, SPPL3, SNX8, SMARCD2, LITAF, FMN1, CD9, CUX1, EPHA4, PAWR, CHD6, LRIG1, RPL31,
SLC35E1, MIDEAS, DNASE1L1, MZT2A, AGO3, FBXO33, TPD52, CYBA, U2SURP, FOXO1, KDM2B, CAMK1D, ANXA2, UBR2, GEMIN5, ESRP1, FLNB, PRKD2, NVL, PI4KA, TRMT2B, MACC1, SPATS2, GALNT10, TRIM56,
TMEM150C, TOGARAM1, PDCD6IP, MCM3AP, VWA8, RAP1B, IRF2BPL, ZMYM4, BTBD9, INSR, DPM1, ALKBH5, RNASE3, SETD5, HLA-A, PAPOLA, GTF3C1, HACD2, GRID1, DCAF10, CHD4, NUDC, SLC9A1, TUFM, IFI27,
CELSR2, EPC1, KDELR2, ARID4B, EP400, MYO1E, RABGAP1L, VASP, PPP6R2, PTGES2, UEVLD, COX8A, EEF1A2, CBX1, GTF2I, STOX2, POU2F1, MAPK10, MCCC1, PLCB1, TJP1, COG8, UBE2B, ATG7, DNAJB6,
RAD9A, NCKAP5, RNPS1, BAZ1A, NDUFAF6, RPS18, UBC, PARP6, SIK3, FAM222B, MICU1, DCDC2, NAA35, AKAP10, WASHC5, GAPVD1, ARHGAP24, CPA6, FASTKD4, ATXN2, APOD, IRF3, AK1, CUL3, COX4I1,
ZMYM5, PCNX2, HSPB1, EMCN, RHEB, DEPDC5, FANCM, TFDP2, ABTB2, SECISBP2, MAP2K1, SOD2, CANT1, ABL1, CASK, ABCB9, TRIM25, KDELR1, PARP14, ITGB5, TMEM178B, CMTM8, BBLN, TUBA1C, ITM2B,
TRIM44, MON2, CHPT1, CREBBP, MTOR, HELZ2, CNKSR3, PRMT2, USP14, HDHD3, GCC2, CCNY, LYPD3, RPL32, ARF4, VGLL4, DDAH1, IPO7, TNKS2, SLC16A6, EIF3D, RPS6KC1, LNPEP, MTMR4, ACOT7,
SNX9, DHX15, VAV2, WSB1, DSTN, USP37, MAML3, IFITM3, NELFA, IDI1, RANBP9, ICMT, FKBP15, UBXN2A, RNF149, ATP1B3, TPT1, GALNT6, RREB1, UPF1, DLG5, DDX42, IDH2, COMMD10, COX6A1,
NCOA6, VTA1, DOCK1, PCDH7, RCOR1, AKIRIN1, PDZRN3, MAPKAPK2, ZNF146, VSIG10, H1-10, TERF2, KIAA1671, HAT1, TCAIM, ZZZ3, USP3, LGALS3BP, DRC8, ATOSA, PRUNE1, SERINC3, SEPTIN6, AFTPH, TNPO1,
MTSS1, SLC30A7, XYLB, ERMP1, KLHL28, AGAP3, IL10RB, RPL36, ITFG1, SHROOM2, LUC7L, UVRAG, PRRC2B, PIEZO1, SLC25A12, RPS6KB1, MED14, SKIL, TMEM181, SINHCAF, DLGAP3, ANKRD23, S100A10, EPCAM, ORC5,
ORC3, EFR3A, B2M, ATP8B1, ZNF519, PPDPF, L2HGDH, CIAO1, GUK1, ZFAND6, ECD, CDC42BPB, MMAB, SRGAP1, SMIM14, LRIG2, RPS17, TYSND1, TCF7L2, BIRC6, FGF13, WWC2, MAP4, MLH3, CTNNA1,
SMC4, LMAN2, PPA2, MYO9B, UBA1, SPTAN1, WEE1, PRKAG1, MACO1, HNRNPLL, HMBOX1, NDFIP1, ARHGEF26, NPLOC4, GMCL1, ASXL1, ANO6, UGGT2, ZBTB43, FARS2, PIK3C3, TRRAP, RFX7, MFSD12, SKAP2,
UGGT1, HDLBP, CYP1B1, MAP3K2, TMEM267, SMYD2, BFAR, TMEM245, UBR3, BAG3, LIN52, UBAP2, ARHGAP35, CD164, ITPKC, CELF1, SYT10, RNF121, MKRN1, GAK, DNAJC1, ZNF710, ARSG, PHF14, MGP,
DHX32, UBQLN1, EHD4, VPS13A, HUWE1, NPRL3, APP, RIGI, RAB5A, SYNPO2, IGF2R, ZNFX1, PACS2, RBM23, ARFIP1, ERBIN, NUP107, CAMKMT, RPS24, NUMB, TTC39B, ZNF318, FUS, CD44, MUC5B,
KHDC4, PLXND1, ITCH, RBM10, APLP2, NDUFS4, XRCC2, ZMPSTE24, ACLY, C19orf53, KANSL3, CENPN, CNNM4, PER2, PSME2, GPD2, PFKP, PRKDC, DNAJC2, PLXNA3, SRP54, PSMD5, PKN1, TSEN2, UBN1

Gene list: MCF7_Valproic acid sodium salt_100nM_24h
Valproic acid sodium salt 100nM perturbation in MCF7 cell line at 24h timepoint (Sci-Plex)
